# AF-31-RV78_10uM

Organism: Homo sapiens
Source: Harmonizome dataset NIBR DRUG-seq U2OS MoA Box Gene Expression Profiles
Set type: drug perturbation
Association: gene-drug perturbation associations by differential expression of gene following drug perturbation
Measurement: gene expression by RNA-seq

Dose=10uM, targeting NOS3, PAH, TH, TPH1 (Novartis, 44257)

Increased expression (65):
- RPS3 (ribosomal protein S3)
- APRT (adenine phosphoribosyltransferase)
- TUBB (tubulin beta class I)
- IFRD2 (interferon related developmental regulator 2)
- GAPDH (glyceraldehyde-3-phosphate dehydrogenase)
- RHOG (ras homolog family member G)
- NDUFB10 (NADH:ubiquinone oxidoreductase subunit B10)
- UBC (ubiquitin C)
- GPS1 (G protein pathway suppressor 1)
- SSR4 (signal sequence receptor subunit 4)
- CCNI (cyclin I)
- CSNK1E (casein kinase 1 epsilon)
- TMEM147 (transmembrane protein 147)
- PSMC3 (proteasome 26S subunit, ATPase 3)
- PSMA7 (proteasome 20S subunit alpha 7)
- ARHGEF39 (Rho guanine nucleotide exchange factor 39)
- MT1E (metallothionein 1E)
- CSNK2B (casein kinase 2 beta)
- IFITM3 (interferon induced transmembrane protein 3)
- BLVRB (biliverdin reductase B)
- PSMB3 (proteasome 20S subunit beta 3)
- PLCB3 (phospholipase C beta 3)
- ZNF740 (zinc finger protein 740)
- EWSR1 (EWS RNA binding protein 1)
- KRT81 (keratin 81)
- UPP1 (uridine phosphorylase 1)
- PAQR4 (progestin and adipoQ receptor family member 4)
- ETFB (electron transfer flavoprotein subunit beta)
- NDUFA11 (NADH:ubiquinone oxidoreductase subunit A11)
- SSNA1 (SS nuclear autoantigen 1)
- PSMB6 (proteasome 20S subunit beta 6)
- TMEM9 (transmembrane protein 9)
- PSME2 (proteasome activator subunit 2)
- RPL37A (ribosomal protein L37a)
- SLC3A2 (solute carrier family 3 member 2)
- NOC4L (nucleolar complex associated 4 homolog)
- HMGA1 (high mobility group AT-hook 1)
- MT2A (metallothionein 2A)
- BCO1 (beta-carotene oxygenase 1)
- MAPKAPK2 (MAPK activated protein kinase 2)
- DCAF7 (DDB1 and CUL4 associated factor 7)
- MORF4L2 (mortality factor 4 like 2)
- IDH3B (isocitrate dehydrogenase (NAD(+)) 3 non-catalytic subunit beta)
- RPS7 (ribosomal protein S7)
- MCM5 (minichromosome maintenance complex component 5)
- DHX37 (DEAH-box helicase 37)
- FBXW5 (F-box and WD repeat domain containing 5)
- COX6B1 (cytochrome c oxidase subunit 6B1)
- RPP21 (ribonuclease P subunit p21)
- RPS27 (ribosomal protein S27)
- FAHD2A (fumarylacetoacetate hydrolase domain containing 2A)
- TUBB4B (tubulin beta 4B class IVb)
- SEC61A1 (SEC61 translocon subunit alpha 1)
- CISD1 (CDGSH iron sulfur domain 1)
- HSD17B10 (hydroxysteroid 17-beta dehydrogenase 10)
- TRMT112 (tRNA methyltransferase activator subunit 11-2)
- P4HB (prolyl 4-hydroxylase subunit beta)
- NME1 (NME/NM23 nucleoside diphosphate kinase 1)
- ATP1A4 (ATPase Na+/K+ transporting subunit alpha 4)
- IMPDH1 (inosine monophosphate dehydrogenase 1)
- IMPDH2 (inosine monophosphate dehydrogenase 2)
- CARHSP1 (calcium regulated heat stable protein 1)
- MFSD2B (MFSD2 lysolipid transporter B, sphingolipid)
- LGALS1 (galectin 1)
- CCND3 (cyclin D3)

Decreased expression (22):
- VPS72 (vacuolar protein sorting 72 homolog)
- CALM2 (calmodulin 2)
- POLR1A (RNA polymerase I subunit A)
- PGK1 (phosphoglycerate kinase 1)
- NFKBIA (NFKB inhibitor alpha)
- ACTG1 (actin gamma 1)
- GABARAP (GABA type A receptor-associated protein)
- ACTN1 (actinin alpha 1)
- STMN1 (stathmin 1)
- KRTAP2-3 (keratin associated protein 2-3)
- RPS16 (ribosomal protein S16)
- SMYD2 (SET and MYND domain containing 2)
- ATP11B (ATPase phospholipid transporting 11B (putative))
- ZNF655 (zinc finger protein 655)
- MRGBP (MRG domain binding protein)
- YPEL5 (yippee like 5)
- AP1G1 (adaptor related protein complex 1 subunit gamma 1)
- NTAN1 (N-terminal asparagine amidase)
- RPL12 (ribosomal protein L12)
- TEPSIN (TEPSIN adaptor related protein complex 4 accessory protein)
- YWHAH (tyrosine 3-monooxygenase/tryptophan 5-monooxygenase activation protein eta)
- GFOD2 (Gfo/Idh/MocA-like oxidoreductase domain containing 2)

Link: https://pubchem.ncbi.nlm.nih.gov/compound/44257
